Silenced gene: GEMIN4
Species: Homo sapiens
Database: CM4AI KOLF21J CRISPRi Gene Perturbation Atlas, Harmonizome

Up-regulated genes (248):
C10orf90, OR52K1, RANBP17, LOX, FGF17, TACR2, TNNT2, C17orf113, CSNK2A3, PATL2, NANOS3, OXT, ARHGAP15, CRX, FAM186A, PRSS38, ASCL1, PIGC, S100Z, FAM9B, IMPG1, DUOX2, SLC45A2, KLHL6, WNT16,
PCDHGA12, H2BC8, ZNF668, ANKRD55, ASB9, ZDHHC6, GBP2, C4BPA, C2CD4A, SMPDL3B, MYMK, MAGEA4, OR10G4, SSTR1, GBX1, SPDYE11, CIMIP2C, SLC22A13, STAP1, PTCHD4, TEAD1, C6, C1QTNF9, WNT8B, TBCB,
EIF2S3B, GOLGA8O, MFAP3, COP1, RPS9, GLT6D1, BDKRB1, VANGL1, ZPLD1, SFTA2, PXT1, TEX46, PARP10, HP, GPR149, FFAR1, EPHB3, EOMES, PDZD2, STK3, CCDC42, C1orf232, ACTR3C, MRAP, METTL16,
FOXA2, CLXN, H1-6, PODN, MR1, KLHL33, ATXN2, GRAP2, SULT6B1, TBXA2R, FGFBP1, RPL15, CADM2, TCAF2, ISL2, CCNL1, PTK6, MPO, OR2T12, TSPAN32, HMGN5, LEMD1, H2BC11, FLI1, CHMP3,
OVOL3, ITGBL1, CCR8, GPD1, MACROH2A2, NPM3, ABCG8, MYOCOS, NKX3-2, SVOP, AKR1C2, GSTM5, EGR3, AAK1, DCT, GH2, CHRNA10, TAF9B, MYL3, PI15, PRRX1, BTNL3, KCNA2, OR52E4, CLIC5,
PAG1, PTGDR2, SCAMP3, SWSAP1, IGFL3, FAN1, BHMT2, CD302, MROH8, TBX22, UNC93A, MMP13, PCDHA4, OPRM1, MAL, CHAD, NAGK, RUNX1, ZNF286A, H2BC5, C8orf48, THRSP, USF2, PRDM16, RGS9BP,
ASCL3, ERAP2, CXCR4, TYW1, WNT4, UBE2D3, POTEG, SPDYE16, HBM, SLC9C2, PCDHA8, BIRC6, CPNE6, PHLDA3, PRICKLE4, PASK, CD28, UXT, DDX4, POPDC2, UQCC4, S100A2, DLX3, CAND2, C2orf78,
LMAN2, PCDHGB4, LY6K, PCDH15, CISD2, BMP3, SDR16C5, GRK1, GSDMA, SAG, GPR68, ABCA6, LY96, FBN3, HMGCLL1, RHCG, ZNF695, HBZ, OOSP1, EI24, GSG1, LEMD2, PPP1R3A, MYL10, TYRP1,
DKK3, PDE12, SLC7A13, CCDC17, KIAA1217, CBY2, TMEM176A, GLYAT, PHF24, CNPY1, DHX34, DDO, MAGEB17, GUCY1A2, TBC1D21, CREB3L3, ODAPH, PIGW, NACA2, TXLNB, ATP6V0D2, HRH1, KRT20, FGF10, LYST,
F5, TGM1, PGR, SLC6A12, GSDMD, OR6B1, TACSTD2, TEPSIN, CCNB3, OR56B4, AGBL4, TM2D3, S1PR1, ACOT1, MUC15, MOSPD1, IP6K3, MFHAS1, CPSF4L, KLK12, HSPB9, MYBPHL, ENTPD3
